CPC013 A375 6H-BRD-K06765193-10.0
Homo sapiens, Enrichr library LINCS L1000 Chem Pert

Set type: genes differentially expressed after treatment with a drug or compound
Resource: https://clue.io/

Up-regulated or higher (83):
BIN2, ANXA11, REEP5, BSPRY, CDC40, CCKBR, ARID4B, MNAT1, RAD50, ZNF586, HEBP1, TAF1A, INVS, NRG1, CASQ1, BAP1, APOE, KHDRBS3, PRY, DTNA, P4HA2, NR0B2, PRCP, SLC27A3, HLF,
VIPAS39, HLTF, CEP104, NR0B1, TAF4, EN1, ZP2, GLP2R, MIS18A, CAPN10, CAP2, PTK2B, AASS, AMZ2, IL16, APOOL, ADCY1, HSPH1, UBQLN2, ARHGAP35, POLR1HASP, KAT6A, AMT, C11orf71, LAP3,
NPBWR2, CCDC59, RITA1, ARHGAP33, CHD8, EI24, FOXC2, HAVCR1, PCLAF, CCND2, MELK, ERG, HNF4G, LOX, CALCRL, RNF34, ZNRF4, UTP14A, LST1, ZNF839, PPCDC, KLHL26, NREP, KAT7, NR4A3,
CTF1, AURKA, APEH, OR10H2, CBLL1, CD44, ADRA1A, ODR4

Down-regulated or lower (40):
- CD55 (CD55 molecule (Cromer blood group))
- TLE6 (TLE family member 6, subcortical maternal complex member)
- ADM (adrenomedullin)
- NRSN2 (neurensin 2)
- FAM184A (family with sequence similarity 184 member A)
- EGFR (epidermal growth factor receptor)
- PIK3C3 (phosphatidylinositol 3-kinase catalytic subunit type 3)
- DNAH3 (dynein axonemal heavy chain 3)
- DOCK5 (dedicator of cytokinesis 5)
- NTRK2 (neurotrophic receptor tyrosine kinase 2)
- ALDOA (aldolase, fructose-bisphosphate A)
- DR1 (down-regulator of transcription 1)
- POP4 (POP4 ribonuclease P/MRP subunit)
- CD209 (CD209 molecule)
- BDH2 (3-hydroxybutyrate dehydrogenase 2)
- ASAP3 (ArfGAP with SH3 domain, ankyrin repeat and PH domain 3)
- DDX27 (DEAD-box helicase 27)
- BRCA2 (BRCA2 DNA repair associated)
- BAHCC1 (BAH domain and coiled-coil containing 1)
- CAPRIN2 (caprin family member 2)
- CPNE3 (copine 3)
- AIF1 (allograft inflammatory factor 1)
- CYP3A43 (cytochrome P450 family 3 subfamily A member 43)
- AAGAB (alpha and gamma adaptin binding protein)
- CMPK1 (cytidine/uridine monophosphate kinase 1)
- ESRRA (estrogen related receptor alpha)
- APOA1 (apolipoprotein A1)
- CCDC33 (coiled-coil domain containing 33)
- FOXG1 (forkhead box G1)
- PGM1 (phosphoglucomutase 1)
- ZSCAN18 (zinc finger and SCAN domain containing 18)
- HLA-DOA (major histocompatibility complex, class II, DO alpha)
- ZNF862 (zinc finger protein 862)
- ADK (adenosine kinase)
- ZNF821 (zinc finger protein 821)
- ASGR2 (asialoglycoprotein receptor 2)
- NRTN (neurturin)
- BNIP3L (BCL2 interacting protein 3 like)
- IARS2 (isoleucyl-tRNA synthetase 2, mitochondrial)
- EYA2 (EYA transcriptional coactivator and phosphatase 2)
